Organism: Homo sapiens
Source: Enrichr library HDSigDB Human 2021
Set type: gene signatures collected for Huntington's disease research
Resource: https://www.hdinhd.org/

Genes (648):
CDR1 UTP6 GRM5 ARIH1 GRIN1 PKD1 TRIM23 HCLS1 TNFRSF10C RAP2B KARS1 CDC7 SLC25A36 ZNF148 CERS1 UBE2L5 CXCL3 TMX4 AFG2B TAP1 ZNF708 PLP1 GOLGA2 NME3 VPS51
HCK ATP1B1 TAB2 FBXW11 ZBTB7A ADM LY96 ARHGAP35 ZFR ZBTB38 TPR ROCK2 RPL7A CEP170 NDUFS6 RPS17 GLG1 ABCA1 YY1AP1 PLEKHB2 SOWAHC EDF1 NCF2 SLA PDIA4
OXR1 CSRNP3 SRRM1 NFYC SCAMP1 SPAG9 CP CNDP2 CKAP4 PRR36 ZNF732 CCND3 LAMB2 TFAM LTBP3 RBFOX2 C4B ANGPTL4 C1QB ZIC1 PRPF31 CCL2 FPR1 ARIH2 BBX
GADD45B EFNA1 APBA1 PECAM1 KCNJ10 RPLP0P6 RAP2A PHLDA1 ZNF718 CAMSAP2 EPRS1 SLC2A5 STX16 CALB2 CDC5L TNIP2 PRPF4 SYT17 TNFRSF10D RTEL1 CDC42BPA FAU SORBS1 DICER1 NOP53
XPO7 RIN3 ATP2B3 CHD4 FNBP1L ATG2A UGT8 RABGAP1L NEK1 ZDHHC17 TLK1 NTRK2 GRIA3 FSCN1 IDH3A ERBB2 SQOR TAF1D STAU1 TMPO CCND2 KLHDC4 GNAO1 SCN2B PAF1
TYMP RAPGEF5 PTPN4 HLA-DQB1 SDF2L1 CFLAR KCNC1 NFIX H3-3A MAPRE2 BCLAF1 CD93 NR1D2 ARL6IP4 PRKCI TCF7L2 FBXO21 SMAD1 ZNF395 BRD8 ZNF490 NAMPT SLC7A8 PDGFC FLRT2
SOS1 MNDA CSDE1 ITGB4 SELE APLNR EHBP1 MAP1S ICAM1 TGIF1 ZNF90 BANP GATAD1 NOL11 HNRNPUL2 AP1S2 DGCR8 TMEM106B SMCO4 AIP ABCG2 GSS STOM FCGR2A ANAPC5
PDPN RAE1 PIK3R1 TMOD2 NFIL3 SERPINB1 ATG12 NDUFB7 INPP4B KIF5A CACNB1 NOP56 CHRM3 SPTSSA GAS7 SNAP25 S100A8 LYST TMED2 FZD7 RABL6 GRHPR SCARB2 PDLIM1 GSK3B
H3-5 MED16 BRCC3 TNK2 PPP1R12B NCOA3 ZNF728 ZFP36 CTSC ARFGEF1 IL6 JADE1 HEY1 RANBP2 MAPK8IP3 SPATS2 CXCL2 KAT2B DYRK2 RPL24 CGGBP1 SSR1 FLRT3 PRDM2 PEDS1-UBE2V1
PEDS1 AGAP1 FEZ2 RAB14 INSIG1 EIF1AX MEF2A CADM4 CREB1 RBM5 MTHFD2 WNK1 RAB36 PLSCR1 TUFT1 SLC24A2 CCT6A PIM1 CARTPT MAP1B LIMK2 WFS1 MAPK8 UBL3 HMGB1
SPRYD7 CEP104 OXTR PIAS2 MTMR3 RAB2A RAD21 POLR2J2 CDC27 NOSIP SECISBP2L CSF3 SLC39A14 C1QA EIF1AY NRXN1 KBTBD11 CHSY1 MED24 FCGR1BP VPS4A DPYSL3 JUN ENC1 ZNF580
RPLP0 WWC1 NEFH CNOT2 SPRING1 SPON1 GDF10 PTPN11 RAB11B TCAF1 SLC16A7 GABRA3 SDS SYNCRIP TRMT112 MT2A ADGRF5 ALOX5 HIPK1 USO1 FBXO9 CRY2 GCH1 RPS11 GRIK2
NAA15 MAST2 PTP4A2 FABP3 POLR2J TEF FAM53C ANK3 APRT RSRC1 ANKRD11 ILF3 SLC12A6 ASPH ARMCX6 VCAM1 AP3D1 EPB41L3 HLA-DQB2 ZEB1 TCP11L1 ARHGAP1 EIF4B RYR1 YBX3
SIVA1 MAPK8IP1 TMEM132A CMTM6 SHLD2 TDG LPL ERLIN1 GPC4 SFSWAP ARPC1B SCN8A TOP1 TM4SF1 MBNL1 APPBP2 GABRB3 BNIP3L FSTL1 CLCN3 KLHDC10 EDIL3 RNF13 ASH1L ZFYVE9
TNFRSF10B TWF1 CADM3 SYMPK TRAK2 SLC16A6 RBM15 NFAT5 HP1BP3 WWP1 MACROD1 CEBPB CACNA2D1 PRUNE2 IER3 AKT3 C3 CEP350 MET SIK3 MAP9 ESRRG CD163 PSMB8 POLDIP3
NDP CDV3 TLR2 C4B_2 CD34 KCND3 KIF5C CD53 GNB1 HECW1 RYBP MBP TNPO2 PALM2AKAP2 LYPLA1 KCNA1 CHP1 KRAS ARMCX7P TECPR2 PPP1R12A EMX2 OSBPL8 CACNB4 ZNF595
ETV1 ACLY ZDHHC14 PC KDM6A PLIN2 GASK1B HGF GDF1 PNMA2 KCTD2 PDLIM4 EEF1D WDR18 ST7 SLC27A3 GRK2 GPR17 ATP2B1 PRKACB ST8SIA3 BGLAP ELOB GNAL BTG1
TUBB6 MT3 S100A13 BCL2L1 ALOX5AP FXR1 CPD TTC3 VWA5A TYROBP URB1 RNF41 HAMP PBX1 UFL1 RALA EPHA4 SFN NFE2L1 CD2BP2 MIOS MOBP B4GALT6 PPM1A CDH7
HIP1 NISCH RAMP1 NR2E1 MARCHF3 ZNF716 UBXN4 USP1 ARID5A TOMM20 DYNC1LI2 MAP7 DTNA TNFRSF1B IDS SPTB TGFB2 STC1 MT1X YY1 UBE3B NRIP1 ATP2B2 RPS28 GNA13
MGP METTL5 IRF1 PLCB1 SHC1 NANS RIN2 SEMA4C PMVK POM121C PEX5L AGO3 CCDC88A TANK LPP TXNL4B WIPI2 TOX4 GABRA2 NCS1 ECHS1 VARS1 IPCEF1 CYBA KIF5B
RPL18 PTPRD DDX23 CALM1 IP6K2 MTUS1 SEMA6A VAMP1 TNPO1 ITGB2 TRIM2 ATP13A3 RHBDF2 SCD VAMP3 ZFP36L2 MAP4 CLIP4 SF3B1 SC5D PTPRO APC RPS21 ACKR3 C2CD2L
NMI WLS TSPAN31 CDKN1A TTLL7 RUNX1 PSD3 SNAPC3 MEF2C RBM25 CXCL1 TIPARP TMF1 ADNP2 PCSK6 PDP1 CYP2U1 EPHA2 GLYR1 RPS19 CUL5 SLC8A1 GLIPR1 KCNMA1 GON4L
SCRT1 MAP3K5 EPB41L2 ZNF726 MEGF9 TMED9 SNX27 NAT10 ARHGEF2 MAT2A FNBP1 CBX7 EIF3A RNF115 EVI5 PTPRA DCX RABEP1 UPF1 WASL RPLP2 CD47 TAGLN2 POLR2J3 POM121
GABRA1 DYRK1A ZNF117 LPAR1 BCL2 CSNK1A1 SOCS3 CRIM1 UBE2H FCGR1A DCP2 KLHL24 ARID1A TMEM259 PFKFB3 PRKD3 GPRC5B PYHIN1 NCAM1 INPP4A ABHD2 TSPO SOX5 CERT1 GPR137
TRAF3IP2 SPIN1 ARMH3 SIRPA UBE2L3 ILRUN C4A TAF4 TPST1 POM121B YTHDF1 PKN2 RPL27 RANBP3 SORT1 DLG2 F13A1 ITCH KIF3A USP10 SERINC3 SMG7 PRPF40A SEL1L TNFRSF10A
ATXN1 ALDH4A1 LARP4B PEG3 ALDH3A2 PTBP1 RRAS2 SH3GLB1 TRIM66 HILPDA SNAP29 PSMD13 SRSF10 HSDL2 FZD5 CD14 CETN3 AGPAT3 BARD1 SPTAN1 ITPK1 KCNAB2 NF1

Gene set: HD Grade 3 Markers In Human Frontal Lobe BA4 (HG-U133A) GSE3790
Study: GSE3790
